NFYA (DataSet_01_287)
Homo sapiens, KnockTF

Method: differential expression after knockdown or knockout of a transcription factor or cofactor; direction is not given

Most changed genes, in the source's order (500):
TUBA1A, SERPINB9, GPR160, ABHD5, PLEKHA3, ETNK2, HINT2, CPNE2, EIF5A2, MFSD6, ENPP1, STARD4, CA13, RASA1, PLA2G7, MLLT3, MRAS, PROM1, SORT1, COQ5, TC2N, DPP3, SKIL, MYO5C, TMEM117,
NDRG3, ADRA2C, DHRS11, HIPK2, HTR1D, MGAT4A, CCDC3, SAMD9, SLC7A11, LATS2, GDA, SLC50A1, LMLN, REEP3, RHOBTB3, ANTXR2, SEC24A, GALNT7, RASSF2, PLBD2, GYG1, TMEM144, TINAGL1, VCAN, TOR1AIP1,
RTKN, EDNRA, CCNJ, MCRS1, SCMH1, BACE2, DAG1, BMP7, SHMT1, CHML, ST6GAL1, HEG1, MCOLN3, ARV1, PRKAR2B, FKBP14, TAB3, EVI5, MRM1, SNX7, POMGNT1, MNS1, ZNF827, STAMBPL1, ARRB2,
NEDD4L, AGPAT1, ZNF532, ARSB, RCAN3, NEDD4, NFIX, IPPK, SLC41A2, B3GNT4, IL13RA1, MID2, WIPI1, SLC16A6, WDR6, ULBP1, NLK, RETSAT, EGLN3, PPIL1, PLAGL1, SHQ1, PARM1, TMEM170A, ALDH1A3,
CCNY, ITGB5, FRMD6, ENO2, MTFMT, TMEM63A, TP53I11, NPAS2, DSE, FBXO27, USF3, TSPAN15, H2BC3, CRYBG1, B4GALT1, FSTL1, TSPAN31, EMB, HNF4G, UBASH3B, CASD1, NFYB, SCAMP1, HOXB9, TNIK,
UHRF1, FN1, EEIG2, GXYLT2, LRRC1, OSBPL11, VAMP4, TESK1, POLR3B, HOXC6, THBS1, LIPA, TMEM53, COMMD1, TMEM64, MAF1, BTG2, SMARCD2, ZNF714, INPP5B, TRAF5, ATP1A3, CASP6, DPH2, KLF7,
KREMEN1, KIF5C, TBC1D2, TMEM154, PA2G4, SNORA38B, DIXDC1, CD46, NFIB, ANGPT2, DHPS, KIAA0040, XPR1, MICAL2, TTC31, SLC2A3, PLEKHJ1, CKS1B, UCP2, ACSL3, SCD5, TCN1, KLHL2, FADS1, PIGS,
POPDC3, CPNE1, ELK1, DUSP7, BAZ2B, WDR55, CYP20A1, GLT8D2, CD68, PBX3, SPIN4, DENND2C, TSPYL2, RBPMS2, PNPLA3, RANGRF, RPL23AP53, RAP2A, DCBLD1, LGR4, DIPK1A, YDJC, TMPO, ZNF664, TSKU,
RPS6KA5, FHIT, H1-0, LAMB1, SEMA3A, HES1, MIR1909, TRIM2, ANKRD13A, DSC3, CSRP1, ZNF165, LTBP1, MPZL2, EPB41L4A, FKBP5, TCF12, TGM2, ABHD14B, CD151, STOM, NPEPPS, ZNF367, AKR1A1, CTPS2,
GJB2, MELTF, LAD1, ZDHHC21, CRTC3, ABCC3, STIL, ERBB2, JPH1, CASP4, FLII, GNE, NCSTN, CDK6, OSBPL10, LAMP3, ADCY7, ALPK1, CARD19, PON3, MAP1B, MIR3925, PIGB, ABHD14A, CDKL1,
AGK, ACSS2, REPS2, CREB3L2, JARID2, SESN2, STK3, CFAP418, KRT222, TM7SF2, CDKL5, IFNGR1, SEC24D, CPS1, TULP3, PLEKHA2, TFPI, ZBTB41, COX7C, DBP, FAM117B, FOXA1, PLOD2, SLC46A3, PNPLA8,
TRAF7, LINGO1, RASGEF1A, STK38, LDLRAD3, PDK2, PIGN, IDI2-AS1, CCN2, SETD7, SATB2, OPN3, EIF4E2, MFSD2A, GRB10, ADAM15, ANO1, LRP12, LHFPL2, PTBP2, AP1G2, ITPK1, INSIG1, FRK, SLC37A4,
PAX6, PISD, NACC1, NFE2L3, LHX2, POLR3D, QPCTL, MBTPS1, PTPN18, ILDR2, SMPDL3B, GFPT2, H2BC12, ARHGAP42, SON, TTC9, NXPH4, SMAGP, ZHX1, SCO1, RSKR, DPYSL2, MBNL3, ARPC5, PTPDC1,
ADAM19, GYS1, TNFRSF10C, FANCG, GALNT5, YTHDF3, ZBED3, MYO5A, MAN1A2, PRKCA, RAPGEF2, ARHGEF19, ARL2, ERCC4, LMO7, AIF1L, SKAP2, SLC20A2, CDV3, ADAM22, DENND11, STX2, COG1, ARHGAP21, PCDHGA10,
KBTBD8, ZNF33B, SLC25A23, HYLS1, ARID5B, LIPG, AMOTL2, OVGP1, FNBP1, DUSP19, SNAR-G2, C2orf68, METTL3, PEX11B, TMEM37, NIPSNAP3A, LARGE2, CLMN, SLC16A13, ARAP2, PIGW, SNX8, CDC50A, GRK2, DAB2,
UBC, HYCC2, CAMK4, SLC37A3, CCDC146, PCTP, PHF19, ZFP36L2, PROS1, SAV1, L2HGDH, ASB6, ENTPD5, RPP40, TMEM171, CCNP, KRTCAP3, XYLT2, FIG4, TRAK2, ZNF468, DYNLT3, DUSP5, OSTF1, CASC2,
OSBPL6, FGFR2, CYP1B1, ACER2, AKR1B1, TRIM21, FBXW5, DUSP6, PLD2, TPST1, REEP1, PGBD3, CHMP6, ARTN, FAM89A, EML1, TUBG1, NAGS, SNTB1, PPP1R11, PRDM5, LOC100129034, ZDHHC17, ATP2A1, TM4SF18,
FRRS1, GNB1L, CYRIB, CD274, NDST1, LOC645752, SQOR, TOR1B, HOXA1, MAN2A1, PTGR2, EIF4G3, SREBF1, SH3TC2, CPT1A, SCG2, SEMA3D, APOBEC3C, DPAGT1, KDM5B, THOC6, CTSC, SLC44A2, GUSB, FGFR4,
ZC3H10, IL17RB, CDK9, FAR2, ACTR10, VWDE, MFGE8, PXDN, SLC6A8, PDLIM3, ANTXR1, STOX1, MGAT4B, GCH1, RBP1, SNX16, PLA2G4A, BHLHE40, MKX, SNORA80B, SLCO4A1, NIPAL2, PLEK2, RRBP1, ESPL1,
FTSJ1, RAB27B, UGT8, PRR11, FASN, CRLF1, SKP1, EPN1, ZMIZ1, GFUS, ST3GAL3, FAM171B, SNORD77, TMBIM4, P4HA1, RNMT, TMEM167B, DCP1A, CXCL16, MTUS1, TENT5B, TXLNA, ASAP1, SNX30, AVEN
